# IRF9 OE HUMAN GSE50002 CREEDSID GENE 1654 DOWN

Organism: Homo sapiens
Source: ChEA3 benchmark signatures
Content: genes that go down after a single transcription factor is knocked out, knocked down or overexpressed (GEO study)

Genes (307):
ABCC2, ABCD1, ABHD4, ACAA2, ACOT2, ACP6, ADAMTS9, ADH7, ADHFE1, AGTR1, AKAP7, ALDH2, ALDOC, APOF, ARFGAP3, ARHGAP18, ARHGAP29, ARHGEF12, ARL10, ASB7, ASL, ATF3, ATG13, ATG4C, ATP6AP2,
B4GALT3, BBS4, BBS9, BCAT2, BHLHA15, BNIP3, BNIP3L, BTG2, CALCOCO1, CAPN5, CASP12, CATSPERD, CAVIN2, CAVIN3, CCDC18, CCNG2, CCPG1, CD109, CD52, CDC14B, CDC40, CDC42EP5, CDK19, CDKN1A, CDON,
CEACAM1, CENPT, CHAC1, CHRDL2, CIART, CLDN10, CLDN9, CLIP3, CLYBL, CMBL, COG5, CREBRF, CROT, CTH, CTSO, CTXN1, CYP27A1, CYP2S1, CYP39A1, DAPP1, DCPS, DDIT4, DGKA, DHRS7, DHTKD1,
DHX40, DNAJC22, DOP1B, DPF1, DRAM2, DUSP1, DYRK1B, EDA2R, EFNA3, EGR1, EGR2, ELMO1, EML2, EPN3, ERBB3, ERO1A, ERO1B, FAH, FAM117B, FAM13A, FBXL20, FBXO21, FFAR4, FMO1, FOXN3,
GALM, GBE1, GCH1, GDPD1, GDPD3, GHR, GNG2, GOLPH3L, GPR75, GPT2, GRAMD1B, GRHPR, GSAP, GSTA4, GSTM1, GSTM5, H1-0, HERPUD1, HEXIM2, HIF3A, HOXB13, IDH1, IFI27, IFIT2, IFIT3,
IFITM3, IFT56, IFT80, IGFBP5, IL33R, INPP1, INPP5J, JARID2, JMY, JUN, JUP, KCNE3, KCNIP3, KDM5B, KDM7A, KHK, KIAA1217, KLF15, KLHL24, LACTB2, LAMB1, LBH, LCN2, LGI3, LPIN1,
LRRC61, LYSMD3, MAF1, MAGT1, MAP3K1, MAP3K14, MAPRE2, MBLAC2, MBTD1, MCCC2, MCEE, MME, MOK, MPST, MR1, MSRB2, MYO6, NADK2, NAPEPLD, NARF, NBR1, NCK2, NDRG2, NECTIN2, NEDD9,
NEK1, NICN1, NNMT, NQO2, NT5E, NUCB2, NUPR1, ORAI3, OVGP1, P4HA2, PCK2, PCMTD2, PDCD4, PDE4A, PDGFRA, PDK1, PDK2, PDK3, PFKM, PFKP, PGM2, PHF21A, PIAS1, PIAS3, PIM3,
PITPNC1, PJVK, PKP2, PLA2G6, PLAG1, PLCD1, PLEKHA5, PLIN3, PLOD2, PNRC1, PNRC2, POF1B, PRKAR2B, PRKRA, PROKR1, PROM2, PRSS8, PRXL2C, PTGES, PTGR1, PTGS1, PWWP3B, PXMP4, PYCR1, RAB27A,
RAB39B, RAB3IL1, RASD1, RASSF4, RB1, RBL2, RBM43, RBPMS, REEP6, RGS11, RHOB, RND3, RNF125, RNF13, RNF5, ROPN1L, RORA, RORC, RPS19, RRAS, RSBN1, SCP2, SEC14L4, SELENBP1, SERINC5,
SESN1, SESN3, SFMBT2, SFT2D2, SFXN3, SFXN4, SGCB, SGTB, SIAE, SLC15A2, SLC17A5, SLC1A4, SLC2A5, SLC37A4, SLC6A9, SLC7A7, SMARCA2, SMIM14, SMTNL2, SNORD35A, SNTB1, SNX1, SORBS3, SPTY2D1, SQOR,
ST18, STAT5A, STX5, TCP11L2, TEC, TGFB3, TLE4, TMEM170B, TMEM176A, TOB1, TPH1, TPMT, TRIM23, TSPAN1, TUBB2B, TUT4, TXNDC16, TXNIP, ULK2, USP11, USP2, VAT1, VEGFA, VWA5A, WDR54,
XBP1, YPEL2, YPEL3, ZBTB8B, ZCCHC24, ZFYVE1, ZFYVE9
